Gene set: Tcr Signals Tune Exert GSE129906 3
Species: Homo sapiens
Database: Enrichr library RNAseq Automatic GEO Signatures Human
Study: GSE129906
Set type: genes differentially expressed between conditions of a GEO RNA-seq study

Up-regulated or higher (250):
AARS1, ABCF2, ABTB2, ADRM1, ADSL, AKR1A1, ANP32A, ARPC5L, ASNS, ATP5MC1, BATF, BHLHE40, BOP1, BYSL, BZW2, C1QBP, CARS1, CCL20, CCT2, CCT5, CCT6A, CD274, CDK4, CHAC1, CMSS1,
COA4, COX5A, CREM, CSTF2, CYCS, CYTIP, DCAF13, DCTPP1, DCUN1D5, DDX21, DESI1, DKC1, DNAJA1, DPH2, DPP3, DRC9, DUSP5, EBNA1BP2, EEF1E1, EIF2S1, EIF2S2, EIF3J, EIF4A1, EIF5A, EIF6,
ELOC, ENO1, EPOP, EPRS1, ETF1, FAM241A, FARSA, FARSB, FRMD4B, FURIN, GADD45B, GARS1, GART, GCH1, GHITM, GLRX3, GNL3, GOT1, GPATCH4, GPT2, GRPEL1, GTPBP4, GZMB, H2AZ1, HAX1,
HIF1A, HK2, HNRNPAB, HSP90AB1, HSPA9, HSPD1, HUWE1, IARS1, ICAM1, ICOS, IDH3A, IER3, IFNG, IFRD2, IL23R, IL2RA, IL6ST, ILF2, IPO4, IRF4, JUNB, KIF3B, KPNA2, LAG3, LARP4,
LMNB2, LTA, MAFG, MAK16, MARS1, MCM6, MED8, METTL1, MFSD2A, MPDU1, MRPL12, MRPL3, MRTO4, MTHFD1L, MTHFD2, NAMPT, NARS1, NAT10, NDFIP2, NDUFV2, NFE2L1, NFKBIA, NFKBIZ, NHP2, NIFK,
NME1, NOLC1, NOP14, NOP16, NOP56, NPM3, NRAS, NUP188, NUP58, ODC1, P2RX5, PAICS, PARK7, PDCD5, PES1, PHB1, PIM1, PIM2, PIM3, PKM, PLAGL2, PMAIP1, PMF1, PNO1, POFUT1,
POLD2, POLR1B, POLR2K, PPA1, PPIL1, PRDX1, PRELID3B, PRMT1, PSAT1, PSMA1, PSMA2, PSMA4, PSMA5, PSMA6, PSMB1, PSMB2, PSMB3, PSMB6, PSMC1, PSMC3, PSMC4, PSMD1, PSMD14, PSMD3, PSME2,
PSME3, PXK, PYCR1, RAN, RANBP1, RIOK1, RPF2, RRP1, RRS1, RSL24D1, RUVBL2, SARS1, SEH1L, SELENOI, SEMA7A, SESN2, SHMT2, SLC16A1, SLC1A5, SLC35F2, SLC43A3, SLC7A1, SMS, SNRPB, SNRPB2,
SNRPG, SOCS3, SRM, SRPRB, SSBP1, SSRP1, STIP1, STOML2, STX11, SUB1, TANK, TARS1, TCP1, TFRC, TICAM1, TIMM10, TIMM13, TIMM44, TIPIN, TMEM268, TNFAIP8, TNFRSF18, TNFRSF9, TOMM22, TOMM40,
TPI1, TRMT6, TSEN15, TSR1, TUBE1, TWNK, TWSG1, TXN, TXNDC5, TXNL1, UBE2N, ULBP1, UTP11, UTP4, VARS1, VASP, VDAC1, WARS1, WDR12, WDR3, WDR43, XPO5, YIF1A, YRDC, ZNHIT6

Down-regulated or lower (250):
ADD3, PLXND1, TRGC2, SELENOW, PIK3IP1, UTRN, GLCCI1, MMP24, MAP3K3, ZNF862, KLF2, SORBS3, MYADM, HERPUD2, NLRC3, TLE5, ZBTB25, RASGRF2, PLEKHA2, PCMTD1, SLC6A6, PLAC8, SNRK, DCAF8, CCM2,
EVL, DEF6, NEO1, PRKCA, THRA, TANC2, TBC1D10A, BTN3A3, CDC25B, THBS1, PRR12, ADA2, MANBA, CHST12, RASA3, SIDT2, ZBTB4, USP20, ADCY7, SCML4, STK10, MTMR3, SIGIRR, PIK3R1, ATM,
AGO4, WDFY2, KLHL24, CAMK2G, ZBTB16, ABHD4, FLT4, TMEM219, FKBP5, ZNF318, CBX7, HLA-E, ZFP36, ABTB1, ZZEF1, RABGAP1L, FAM117A, TSC22D1, FBXO32, CNN2, ZNF549, CALCOCO1, RNF44, LTBP3, SENP7,
GAB3, VAT1, ATF7IP2, KLHL36, PBXIP1, LIMD2, LAPTM5, TCF7, SNPH, JADE2, IRAG2, CRTAP, FGD3, MYO18A, CARHSP1, ASAH1, CLSTN3, TSHZ1, KCTD7, KLF12, ZMYM2, NATD1, C16orf54, STK38, PHC3,
MPP7, RNF166, CERK, SMIM14, EEIG1, NOL4L, S1PR5, GNS, GIMAP8, CYTH3, PCMTD2, ZBTB44, FRAT1, LSS, SLAMF6, INPP4A, MXI1, DOCK9, BTN3A1, NUMA1, ZNF33A, PLCG1, LY9, C3AR1, AKAP8L,
TTC3, MSL1, YPEL3, TMEM71, MXD4, SORL1, MARF1, PCYOX1, PYHIN1, SARAF, STARD5, TSC22D3, SNTB2, TRANK1, ZFTRAF1, FAM78A, IRS2, HPS3, RNASEL, SFXN3, TMEM63A, ARHGAP45, TMC6, FLOT2, SSH2,
ZNF831, CD52, ARHGEF1, SIPA1, TRBC1, TMEM42, NUAK2, TP53INP1, HSD17B11, SEPTIN9, PIP4K2B, TBC1D17, SLC25A23, SHISA5, SLC35E2B, CARD19, PTPN22, FAM231D, ACSL6, NHSL2, CLSTN1, PCNX2, MAST3, AUTS2, CTDSP2,
CYTH4, ADRB2, RGS14, F2R, CMIP, MAP4K2, SESN3, ABHD15, RNASET2, ZNF226, NR1D1, IFNAR2, CALHM2, TPP1, SCRN2, SETD2, PARP8, SNAI3, CAMK1D, CD5, NR3C2, PRMT2, ZC3H6, CUL4B, GNB5,
ZMYM3, ZFP36L2, TBC1D5, MYO1F, PRRC2B, PITPNC1, SBK1, MARCHF8, PARP4, GCHFR, TMEM204, RETREG2, ABHD17A, EPB41, SYNE1, PLAAT4, CHD6, FAM53B, KLHL22, PPP2R5C, ABTB3, SPN, BLTP1, GPRASP1, DYRK2,
ERMP1, ZNF276, CBFA2T2, OTUD1, DENND11, YPEL1, VPS26B, PLEKHG3, PLCD1, PACS1, BICRAL, SPSB3, GIMAP6, CD300A, PHF12, MAN1B1, ST6GALNAC6, FAM111A, ARHGAP12, TBC1D10C, MPRIP, SUN2, BTBD2, SESN1, ZNF775
